CPC019 VCAP 6H-BRD-K49010888-10.0
Homo sapiens, Enrichr library LINCS L1000 Chem Pert

Set type: genes differentially expressed after treatment with a drug or compound
Resource: https://clue.io/

Up-regulated or higher (89):
ACAA2, ACSBG1, ADAMTS7, ADH5, AFF1, AKT1, ALDH6A1, ALDH7A1, ANGEL2, APOC4, APOD, APOE, ARHGAP12, ARHGAP33, ARHGAP35, ASB8, ASGR2, ASIC2, ASRGL1, ATXN2L, BATF, BRCA2, BTN3A2, C5, C6orf47,
CA4, CA6, CACYBP, CALU, CAPN6, CASKIN2, CASP10, CBFA2T2, CDHR1, CDKN2D, CEP57, CEP72, CEP97, CETN1, CHCHD7, CHRDL1, CRYZ, DSG2, DUSP10, EDA2R, EDEM2, EP400, ERGIC3, FAM90A1, GNB5,
GRID2, HBB, IER3IP1, IFI44L, IFT81, IL22RA1, JUN, LINC00588, MIR9-1HG, MNAT1, MTERF3, NAXD, NOTCH1, NPHP4, NRP1, OLFML2B, PAF1, PDE4DIP, PLXDC1, PLXNA1, PPFIBP2, PPIA, PPIL2, RAB27A, RBM15B,
RGS5, RNASEH2A, RPL18, SIKE1, SLC22A1, SLC30A10, SOX11, SPAG7, SPINK2, SSTR3, TCF12, TRIM13, UBR5, WSB2

Down-regulated or lower (17):
- ADRA1A (adrenoceptor alpha 1A)
- ALDH3A2 (aldehyde dehydrogenase 3 family member A2)
- APBB2 (amyloid beta precursor protein binding family B member 2)
- ARIH1 (ariadne RBR E3 ubiquitin protein ligase 1)
- BAZ2A (bromodomain adjacent to zinc finger domain 2A)
- CALU (calumenin)
- CDKN2A (cyclin dependent kinase inhibitor 2A)
- CYLD (CYLD lysine 63 deubiquitinase)
- FGFR1 (fibroblast growth factor receptor 1)
- IL16 (interleukin 16)
- ISL1 (ISL LIM homeobox 1)
- LMX1B (LIM homeobox transcription factor 1 beta)
- NPR2 (natriuretic peptide receptor 2)
- PTPN21 (protein tyrosine phosphatase non-receptor type 21)
- SESN1 (sestrin 1)
- TALDO1 (transaldolase 1)
- TANC2 (tetratricopeptide repeat, ankyrin repeat and coiled-coil containing 2)
